GRK6 knockdown 96h A549
Homo sapiens, Enrichr library L1000 Kinase and GPCR Perturbations

Set type: genes differentially expressed after knockdown, knockout, mutation or overexpression of the named gene
Resource: https://clue.io/

Up-regulated or higher (300):
PCDHGA11, BICDL1, PPP1R1A, GUCY1B2, WIZ, ST18, BTG4, PRKCB, ARB2A, MTIF2, SYF2, INS, SLC7A4, CHRNA4, POU3F4, TUT1, MAU2, MUL1, OR7C1, RGP1, ZNF480, SARDH, ARHGEF10L, OR2J3, TSKS,
CBARP, LAIR2, KLHL12, TKFC, DPP3, HROB, CPB1, SOX1, DNALI1, MAPK4, SLC39A9, H4C7, CSN2, BMP7, ZNF696, PPARA, GRIK1, TULP1, PRKAB2, RASSF4, MTMR8, ADAM3A, PRICKLE3, SLC34A1, EEF1G,
IFNA2, FXR1, PHF21A, TMA16, SPAM1, CROCCP3, ERBIN, TRIM23, DPY19L1P1, CIITA, PKNOX1, EVI5, PASK, TCEA1, ART4, PEX16, HSPE1, CCDC25, NAT8B, PDE12, CDK12, ALPK1, MYH7B, MTNR1A, ATP5PB,
ZFR, ZIC4, ARTN, TAOK3, RBBP4, SPATA6L, APOL3, LOC441204, HOXD12, APC, ELL, FBXL8, FLJ42627, TRIM15, TMEM204, NCR2, CASP10, TTLL5, PSMB5, ESRRB, ZFHX2, ALMS1, CHPF, IL3, ETV2,
IFNAR2, CCNP, ABCC5, XYLB, SOCS1, TRPC2, OVOL1, GRTP1, METTL5, SEMA4G, KIF25-AS1, SPMAP2, PLAAT2, TRPM1, COQ7, FRK, NOTCH4, ZNF224, PITPNM3, FLAD1, MAGI1, TIAM2, NEUROG3, UBQLN4, ANKS1B,
XPNPEP3, SIRT4, IGLV6-57, CRHR2, H2AC15, RPL13, FAM86C1P, ZKSCAN8, DPYS, DTNB, HRH2, LAS1L, ADO, ARR3, RPL27, GTF2E2, CALM3, NPBWR2, IFIH1, TUB, ZNF395, THPO, DTNA, IREB2, HS3ST3B1,
MRPL44, SIRT3, TGS1, STRAP, ZCCHC4, H6PD, CRYBG2, SIX5, MAP3K13, COQ6, CCT8L2, FADS2, EPCIP, TFB1M, UBXN2B, ZNF839, DUX4L8, STXBP3, ALX4, NR4A1, GH2, JHY, PCDHGA3, TECTA, OTOF,
PRDM10, NOLC1, GPER1, CYRIB, UMPS, KLHL26, VENTXP1, G3BP1, RHBG, RASSF8, CD7, KRT33A, MRPL58, TRIM32, WDR45B, RING1, SMC5, GPN2, ABO, CST7, KCTD3, PML, C8orf44, ZER1, SIKE1,
CA10, CYTH4, RARA, DCAF4, FAM204A, SLC11A1, RXFP3, KRTAP2-4, ABRAXAS2, NEK4, CTLA4, TRMO, IL12RB1, LATS1, DDX6, ZNF154, TOP3B, DSTYK, GK2, FASLG, PAH, RS1, ZFC3H1, RAB40C, ZNF749,
SLC2A11, OPN1SW, ZNF556, CDC40, FBXL12, XCR1, TLX3, DDX31, CACNA1B, SNX27, CFAP46, NR2C1, NHLH2, FZD4, CELF1, E2F2, KISS1, RAD50, CPLX2, WDR25, ERC1, CNOT6, RUNX1, AFF3, KCNE1,
PRM2, DNAAF2, DHX34, DELEC1, EPB41L5, MRTFA, ELP6, NAGA, AGAP2, SPATA31F2P, TNFRSF4, TAS2R10, ZXDC, SPIN2A, ZSCAN12, FRAT1, ZNF35, PDX1, STIMATE, KCNF1, TMED7, C22orf31, SULT1E1, TNNI3, DPH5,
ZFYVE26, KRTAP1-3, LBX1, ISL1, OPRPN, CCAR2, NR2E3, TAS2R13, AHDC1, IL15RA, CHD4, GNAT3, CCIN, DCHS2, TRMU, IKBKE, GABRQ, DSCR4, LY96, DCAF10, GH1, SIPA1L3, GPR37L1, TAPT1, LOC729799

Down-regulated or lower (300):
AAK1, ACTN4, ACTR3, ADM, ALOX15, AMDHD2, ANAPC15, ANK3, ANKHD1, ARFGAP1, ARHGAP45, ARPC4, ARSB, ASL, ASPM, ATF5, ATG4B, ATP5PO, ATP6V0C, ATP8A2, ATXN7L1, BANP, BIRC5, BMP15, BORCS6,
BRD1, BRMS1, BSN, BUB1, C1orf159, C1orf216, C2CD2L, C6orf47, CAPN5, CASC3, CASP2, CCDC9, CCN2, CCNB1, CCRL2, CDC25A, CDC27, CDC7, CDK19, CDK2AP1, CELSR3, CENPA, CERS2, CHKA, CHTOP,
CIAO1, CLCF1, CNKSR2, CNOT1, CNPPD1, CNPY2, COPA, COPS8, CPT1A, CRYGC, CSNK1G2, CST8, CTNNA2, CYB561D2, CYB5R3, CYP2C19, CYP3A4, CYP7B1, CYTH3, DAZAP1, DBNDD1, DCAF1, DCAF17, DDB2, DENR,
DNAJA4, DNM1, DOHH, DPY19L2P2, DXO, DYNC1H1, ELAVL2, EMD, EMID1, ENTREP2, EPHX3, EPN2, ERMAP, FADS1, FAM3A, FAM50A, FAM89B, FGF2, FLNA, FLNB, FOXE3, FOXM1, FPR3, FRG1, GAB1,
GABARAP, GAD2, GCGR, GGCX, GNA14, GNAS, GOLIM4, GTF3C2, GULP1, GZMM, H2AC6, HAND1, HEATR1, HILPDA, HJURP, HMGCR, HMGXB3, HS3ST1, HSPA8, HSPB6, HUWE1, IDH3G, INPP5E, INPP5K, INTS7,
ITSN2, KAT5, KCNAB3, KCNJ6, KCNK7, KCNV1, KHDRBS1, KIF1C, KLHL20, KRT24, LDB1, LEFTY2, LGR5, LIFR, LINC01963, LRP10, LRRC8E, MAFF, MAP1LC3C, MAP2K1, MAP4, MAP4K2, MAPK13, MAPKAP1, MAPRE2,
MAPRE3, MBIP, MBOAT7, MCPH1, MELTF, MEN1, MID1IP1, MKI67, MKRN3, MLEC, MLST8, MRPL17, MRPL49, MRPL9, MRPS14, MRPS2, MTDH, MX2, MYO1B, NCAPH, NCKAP1, NCOR2, NEDD9, NFRKB, NOL6,
NOP56, NRP1, NRXN3, NSDHL, NUP88, NUP93, OAS1, OSTM1, PARP6, PCDHB11, PCIF1, PCOLCE, PDCD2, PDE11A, PHKA1, PHLPP2, PICALM, PIN1P1, PKD2L2, PLOD3, PLPP3, PLXNA1, PLXNB2, POLR2C, POLR2L,
POLR3K, POMT1, PPP2R2D, PPP6R3, PPRC1, PRC1, PRIM1, PRX, PSMA7, PSMB6, PSMD6, PTK7, PTTG1, RBL1, RBM10, RBM26, RBM5, REEP1, RFX7, RGL1, RIPPLY3, RNASE3, RNASEH1, RNF8, RPN1,
RPP30, RSAD2, RSL24D1, SASH1, SCAMP1, SDC2, SEMA3E, SFXN3, SH3GL3, SHBG, SLC18A1, SLC20A1, SLC25A32, SLC38A2, SLC6A15, SLC6A16, SLC6A6, SLITRK2, SNAPC5, SND1-IT1, SNHG14, SNRNP25, SNTB2, SOD3, SON,
SOX4, SPAG7, SPHK2, SPRYD7, SPTLC1, SRPRA, SUCLG1, SUPT6H, TAC3, TBC1D15, TCP10L3, TESPA1, TEX15, TFCP2, TFPI2, TIAL1, TINF2, TKT, TLX1, TMEM126B, TMEM186, TNFRSF21, TNK1, TROAP, TSC2,
TSC22D2, TUBB4B, U2AF2, UBE2E1, UBE2E3, UBXN6, UCN, USP9X, VAMP7, VAPB, VPS28, WASL, WDR59, WDR74, WTAP, XPO7, XRCC1, YARS1, YOD1, ZCWPW1, ZDHHC7, ZNF239, ZNF639, ZNRD2, ZZEF1
